# BRD-K60907484

Organism: Homo sapiens
Source: Harmonizome dataset LINCS L1000 CMAP Chemical Perturbation Consensus Signatures
Set type: small molecule perturbation
Association: gene-small molecule associations by differential expression of gene following small molecule perturbation
Measurement: gene expression by L1000 assay

Increased expression (276):
MSRA, SLC13A3, ADGRA3, MPC2, USP29, HAO2, FAM153A, PTPRO, SLC22A6, SERPINB10, FMO1, PIK3R3, SFRP1, DEF8, FPR3, DHRS9, DYRK4, PIGB, SLC5A2, ZNF75D, CHAF1B, FAM90A1, MYO16, ZER1, COL4A6,
CTLA4, LIAS, PTH1R, NDUFS3, CFLAR, UMOD, SLC6A16, TP53TG1, DHFR, LMO2, SLC25A5, TMEM134, TRAPPC6A, A4GNT, ALDH8A1, CNPY2, STOM, FRYL, CADPS2, PTAFR, KMO, PLD1, TGS1, SLC2A11, IFNA14,
IFNB1, RNF185, ATP4B, LALBA, HOXA11, AQP2, LAMTOR5, ZNF215, GTF2A2, KCNMB1, AK4, CDH3, PPCS, SETDB1, SOX10, PHEX, ATP5PF, TAS2R1, PRTN3, WDR76, CAPN3, LGMN, INHA, TMEM144, CUBN,
VPREB3, MIA, SEC61B, CCT6B, COL4A5, CPM, CRYBB1, WASHC5, AMFR, GAD2, RPP14, RNF14, LOXL3, DPP6, DSTYK, DGKG, ORC1, ACTL8, SMC2, ACOT13, FANCI, SMO, GPR132, DSCR4, EMC7,
PSMD11, USP2, ELANE, ADAT1, NT5DC3, SLC7A4, FCGRT, ZNF207, BUB1B, NEIL3, RHPN1-AS1, ZNF286A, ARSB, STRN, PDE4B, CHRNA6, DPYS, HPGD, MMADHC, RAD51C, GRP, SHMT1, GPR37, ADAM29, DRD5,
DEPDC5, MC4R, BNIP2, CRYL1, TAAR2, MYO5A, ADRA1D, PLP1, VAPB, CEP152, TIAM2, RNFT1, CADM3-AS1, SNX10, B4GALNT1, OR2S2, SCAND2P, GRM2, GHITM, CEBPD, MPHOSPH8, AMZ2, SLC12A1, KRTAP5-8, PARD6A,
P2RY4, GGH, CRYZ, BBOX1, ATP8B4, KCNN2, PIGC, GJC2, HLA-DOB, MRPL35, MDH1, OR3A3, HERC2, LRIG2, PLEKHA2, NPHS2, RNPEP, PCDH7, CCDC177, VAV3, N4BP2L2, RER1, NTNG1, IDH2, PGLYRP1,
TJP1, DENND4C, KRT83, NTSR1, NDUFA6, ATAD2, CBLIF, NDUFB6, MS4A3, TZMP1, GLS2, SLC16A6, SQOR, ZNF74, PARP16, HMGN1, SLC22A8, KCNE2, SRP14, CLPX, MTMR4, APOBEC3C, MRPL36, TPRKB, LHX2,
FCRL2, RALYL, MTCH2, SH3BGRL, SMARCC1, ZBTB25, TMEM14B, LIPF, HOXD11, DHX35, GLYAT, PADI2, MTCL2, CENPC, MAB21L4, ATP5MC3, CYP19A1, NPL, CLCN2, NR1H4, DENND2D, HLA-DOA, DCAF7, CSGALNACT1, OR11A1,
P2RY1, CEP76, SMC4, ZNF835, FOXG1, FKBP2, CRYBB2P1, RFPL3, DUSP11, NKX2-5, RBM3, GAB1, GABRA4, SLC22A14, RALB, TAF9B, CLEC5A, GOLGA6A, KRT10, SEMA6A, ZNF814, GJB5, CRYAA, CYP4F3, TRIM66,
ZNF446, HRK, NFX1, BRME1, CHCHD2, VENTX, DGUOK, SPINT3, SEPTIN4, STIMATE, HBE1, CDC37L1, ROPN1B, MEIS2, PPP1R12B, SLC22A11, TDP2, UQCRQ, PTGER3, UQCRC2, CDKN1C, CNTRL, SIGLEC1, TTC21B, NUDT11,
ILF2

Decreased expression (209):
TENM4, TBX6, COL5A1, DACT1, CD3D, IL32, SFXN3, TM9SF4, PELP1, RIMBP2, DOK4, CBLB, MAPRE3, LILRP2, NSG2, TRIM31, RALA, APOA2, SMURF1, ICAM2, ASXL1, ATG101, SIX2, TLR5, PTPN21,
KCTD12, LRRN3, FGF17, PTPRA, EDIL3, SSX3, ENDOD1, GSK3B, PCGF2, CFTR, SOCS3, PPFIBP2, ATP6V0A4, C4BPB, DDC, MYH6, ARPC4, SPTAN1, MAB21L1, ASB6, VASH2, EDNRA, TRIM8, TNFAIP3, DDAH2,
GNA15, VSX1, GPC3, GRK5, ABHD2, SIX1, PRKCA, RAB1B, PTP4A2, HAS1, FYN, BMP2, PRKCI, APC2, ARAP1, GOLIM4, KLF12, ACADL, VPS37B, ERAL1, NR2C1, COL5A3, TPST2, NR4A1, HTRA2,
ATP1A3, PKNOX2, VTN, PLEKHF1, SLC29A2, RPH3A, MID1IP1, MAP3K11, CACNA1S, ARSJ, GPR35, CFP, APOA1, LIMA1, FAM110B, SPOUT1, WASL, COLQ, PDGFA, CLU, TMEM131L, KRTAP1-1, ITGAV, TNNT3, ZBTB18,
BRMS1, SRPRB, PCDHGA3, DGKD, TTR, ERAP1, MSL2, COL16A1, BRD9, GALNT6, IQSEC1, MAPK7, CPS1, RIC8A, PRMT7, CPPED1, FLT3LG, SAMD4A, APOBEC1, C1GALT1, FRAT1, ZDHHC8BP, RARA, ZEB1, PRDM16,
TRMT1, SLC12A8, PTPN6, KAZALD1, APOC3, ATP2A2, RETREG2, SOAT2, SERTAD3, MXRA7, PNPO, POFUT1, IL24, COLGALT1, FOSB, SLC43A3, VPS16, MTTP, GRAP2, ACKR3, VPS51, SCGN, ODAM, CUTA, SARS1,
CYB5R1, GGPS1, LCK, HAND1, PRMT2IP, HIVEP2, SLITRK5, CDKN2B, CERT1, FOXI1, ARF3, CDH2, GTF2E2, FPGS, RGS4, FAM193B, COL6A1, CDS2, LMO7, SYT17, PKM, STAC, MAP1B, KRT16, SLC20A1,
TUBB1, F7, IRF7, APOB, SMARCAL1, MEA1, RSAD1, DDR2, CCDC6, PCSK7, COL4A1, RGS3, PGGHG, RAB33B, SERPINA10, CYP3A4, STRN4, RNF25, TLE1, FHL3, SLAMF1, MAD1L1, CXCL8, TRAT1, RRBP1,
DNASE1, H2BC14, HRC, SLC2A6, AREL1, DLGAP4, PSG7, RBCK1, OR10H1
